# Dinaciclib_NCI-H661

Organism: Homo sapiens
Source: Harmonizome dataset Tahoe Therapeutics Tahoe 100M Perturbation Atlas
Set type: drug perturbation
Association: gene-drug perturbation associations by differential expression of gene following drug perturbation
Measurement: gene expression by RNA-seq

Dinaciclib perturbation in NCI-H661 cell line (Tahoe Therapeutics)

Increased expression (100):
HSPD1, VIM, COL11A1, HSP90AB1, NUCKS1, HNRNPA2B1, HSP90AA1, PTMA, HNRNPU, COL1A2, SNX6, ITGAV, YWHAZ, EEF2, TMSB4X, PA2G4, KPNB1, EIF5B, CADM2, RPS4X, HNRNPA1, MDK, ANXA1, P4HB, CYB5D2,
HNRNPUL1, THBS1, HNRNPM, MYH9, PSMA7, POTEF, ALDH1A1, SFRP4, RPS2, DNAJC5, RAI1, YWHAB, LARP1, XIAP, CSDE1, RBM3, YWHAE, SET, CTNNA2, RPS6, UACA, HSP90B1, NTM, SSB, XRCC6,
RPL23, BZW1, PSMD2, TUBA1B, RPL11, NPM1, TPM3, SMARCA1, WASF2, RPS8, TEX14, ACTR2, HLA-C, PDIA4, FBL, KIF5B, PARD3B, CCT6A, PKM, ANP32B, CBX3, DDX56, RPS27A, EIF2S3, EIF4G2,
HMGN2, DYNC1H1, HSPH1, EZR, ANP32E, RPL37A, HMCN1, PRKAR2A, CAVIN1, SUPT16H, RPL31, OS9, PDIA6, HECTD1, PEG10, IARS2, CACYBP, SSRP1, UBTF, LDHB, PPIB, RPS11, ACTG1, FUS, RPL26

Decreased expression (100):
- TSC22D2 (TSC22 domain family member 2)
- ZNF292 (zinc finger protein 292)
- CDH10 (cadherin 10)
- ZFAND3 (zinc finger AN1-type containing 3)
- KMT2C (lysine methyltransferase 2C)
- ARID4B (AT-rich interaction domain 4B)
- PDGFC (platelet derived growth factor C)
- COL5A2 (collagen type V alpha 2 chain)
- PGAP1 (post-GPI attachment to proteins inositol deacylase 1)
- FBXO11 (F-box protein 11)
- TRIO (trio Rho guanine nucleotide exchange factor)
- TRPS1 (transcriptional repressor GATA binding 1)
- FOXP2 (forkhead box P2)
- PTK2 (protein tyrosine kinase 2)
- USP3 (ubiquitin specific peptidase 3)
- PUM1 (pumilio RNA binding family member 1)
- RERE (arginine-glutamic acid dipeptide repeats)
- RASAL2 (RAS protein activator like 2)
- BACH2 (BACH transcriptional regulator 2)
- HDAC9 (histone deacetylase 9)
- KMT2E (lysine methyltransferase 2E (inactive))
- SEMA3A (semaphorin 3A)
- NAMPT (nicotinamide phosphoribosyltransferase)
- VAPA (VAMP associated protein A)
- PPP1R12A (protein phosphatase 1 regulatory subunit 12A)
- NFAT5 (nuclear factor of activated T cells 5)
- MTF2 (metal response element binding transcription factor 2)
- ZEB2 (zinc finger E-box binding homeobox 2)
- RHEB (Ras homolog, mTORC1 binding)
- G2E3 (G2/M-phase specific E3 ubiquitin protein ligase)
- HSPA5 (heat shock protein family A (Hsp70) member 5)
- RLF (RLF zinc finger)
- IMMP2L (inner mitochondrial membrane peptidase subunit 2)
- RAD21 (RAD21 cohesin complex component)
- MKLN1 (muskelin 1)
- CXADR (CXADR cell adhesion molecule)
- STRN3 (striatin 3)
- DYRK1A (dual specificity tyrosine phosphorylation regulated kinase 1A)
- RAPGEF2 (Rap guanine nucleotide exchange factor 2)
- FAF1 (Fas associated factor 1)
- WDR43 (WD repeat domain 43)
- UTRN (utrophin)
- TRA2A (transformer 2 alpha homolog)
- H1-0 (H1.0 linker histone)
- PHF3 (PHD finger protein 3)
- TAS2R14 (taste 2 receptor member 14)
- BTAF1 (B-TFIID TATA-box binding protein associated factor 1)
- ELF2 (E74 like ETS transcription factor 2)
- CRY1 (cryptochrome circadian regulator 1)
- MRPS30 (mitochondrial ribosomal protein S30)
- ZNF217 (zinc finger protein 217)
- FXR1 (FMR1 autosomal homolog 1)
- MED13L (mediator complex subunit 13L)
- RBM33 (RNA binding motif protein 33)
- PHIP (PHIP subunit of CUL4-Ring ligase complex)
- KDM3A (lysine demethylase 3A)
- SCFD1 (sec1 family domain containing 1)
- PRKD1 (protein kinase D1)
- ANKRD33B (ankyrin repeat domain 33B)
- LOC102724023 (glutamine amidotransferase class 1 domain containing 3B)
- GOLGA4 (golgin A4)
- FOXJ3 (forkhead box J3)
- UBR5 (ubiquitin protein ligase E3 component n-recognin 5)
- SIK3 (SIK family kinase 3)
- CDH6 (cadherin 6)
- PUM2 (pumilio RNA binding family member 2)
- RBM39 (RNA binding motif protein 39)
- IGF1R (insulin like growth factor 1 receptor)
- ARID1B (AT-rich interaction domain 1B)
- TAF1D (TATA-box binding protein associated factor, RNA polymerase I subunit D)
- POLR2A (RNA polymerase II subunit A)
- FAM171B (family with sequence similarity 171 member B)
- DNAJC1 (DnaJ heat shock protein family (Hsp40) member C1)
- SMURF2 (SMAD specific E3 ubiquitin protein ligase 2)
- RBMS3 (RNA binding motif single stranded interacting protein 3)
- MYOF (myoferlin)
- CDC73 (cell division cycle 73)
- SMCHD1 (structural maintenance of chromosomes flexible hinge domain containing 1)
- USP53 (ubiquitin specific peptidase 53)
- BIRC6 (baculoviral IAP repeat containing 6)
- ZC3HAV1 (zinc finger CCCH-type containing, antiviral 1)
- EVI5 (ecotropic viral integration site 5)
- SRSF11 (serine and arginine rich splicing factor 11)
- RSRC2 (arginine and serine rich coiled-coil 2)
- MEMO1 (mediator of cell motility 1)
- BAZ2A (bromodomain adjacent to zinc finger domain 2A)
- CARD16 (caspase recruitment domain family member 16)
- HDAC2 (histone deacetylase 2)
- CNOT4 (CCR4-NOT transcription complex subunit 4)
- NUP58 (nucleoporin 58)
- SLMAP (sarcolemma associated protein)
- ADNP (activity dependent neuroprotector homeobox)
- IGF2BP2 (insulin like growth factor 2 mRNA binding protein 2)
- NPR2 (natriuretic peptide receptor 2)
- CSMD3 (CUB and Sushi multiple domains 3)
- ENO1 (enolase 1)
- NIPBL (NIPBL cohesin loading factor)
- TTC28 (tetratricopeptide repeat domain 28)
- RYBP (RING1 and YY1 binding protein)
- ACSL3 (acyl-CoA synthetase long chain family member 3)
